Set: CHEK1 KD HUMAN GSE54267 SAMPLE 699
Species: Homo sapiens
Database: KEA3, kinase perturbations GEO library
Content: genes that change after a single kinase is perturbed (GEO study)

Genes (276):
TEAD2, BMPR2, PRRC1, NAP1L1, S1PR5, POMT2, EFHD1, GID8, FOXO1, DOK1, HOXA10, FEZ2, LEMD3, RAI14, FOXD2-AS1, PRXL2B, ACADL, LPL, DNM3, CCNB1, ZXDB, FSCN1, DEGS1, AFF3, FLJ41455,
WASF3, TVP23C, EDEM1, AGO1, CCN3, HTR2A, HEBP2, BEX2, LIN7C, ART5, ESPL1, PIR, IVNS1ABP, DNAJC1, SMAD6, CYTL1, PURA, TMSB15A, PAPSS1, DLC1, HOXA11, CENPU, TNNC1, CYRIB, KPNA3,
LANCL1, CERS6, KCNK1, DHX15, SLC8A2, CALM1, CNTNAP2, PLCXD1, JAZF1, HMGB1, SRP19, SNORD16, MYL9, ADCY3, TMEM64, HMGB2, FHL1, COMMD8, GTF2IP1, PALS1, PDP1, TBC1D9B, SNRPD1, CCN1, KIF11,
JPH3, GLIPR2, HSD17B11, TINAGL1, CDH11, RAF1, TBC1D9, HOXA13, NDC80, ACTG1P4, ALDH1B1, TRAM1, CMPK1, CXADR, DSCC1, ANKRD27, TCEAL2, ADAT1, NIBAN2, BUB1B, AP5M1, FAM32A, APOBEC3B, CPS1, COBLL1,
RAP2C, RAPGEF2, TLL1, SERP1, NFKBIZ, CXXC5, UHMK1, PITPNM1, DHX33, DCP2, TAGLN2, POLE3, BMP6, SMARCA1, DLGAP5, DSG2, OTULIN, RALA, SAMD11, C4orf46, PTBP3, GASK1B, ECT2, DDAH1, TMEM245,
NKX2-2, SFXN1, PFAS, VAMP3, UBE2Q1, SBK1, UBE2N, POC1B, ZXDA, CSRP1, FZD6, GABARAPL1, MKX, LOC644936, PLEK2, USB1, CARMIL2, TINF2, ELOVL5, RDX, TCF15, NUDCD2, ID1, ME1, VLDLR-AS1,
RNF187, TRMT10C, PSRC1, NOTUM, FOXP1-IT1, KCTD20, CDCA3, IARS2, CELSR2, CBFB, CABP7, GRSF1, FGF11, WDR82, RHOU, CDK1, BEX1, EPB41L3, MAD2L1, NUAK1, CSPG5, CSRP2, HAPLN1, RP2, S100A4,
SPDL1, C5orf34, TMEM51, GNG11, FOXS1, GSTT1, RASGRP1, PCDH18, LRRC1, ALOX5AP, TXNL1, GMNN, PPIB, TLCD4, TRIM2, PRR11, MLLT11, TVP23B, CA2, ITPR1, HLTF, USP24, ABCA13, ACADM, SLC4A7,
MRPL47, H2AZ2, RCAN3, SP4, PPP2R3C, PITHD1, SMAD7, H3P6, SYNCRIP, NOTCH3, RAP2A, GADD45B, ARHGAP28, RUMY4, SACM1L, EI24, COL3A1, ID4, UBA6, KAZALD1, BRSK1, INAVA, NEDD1, TIPE1, PTMA,
SCOC, GNPDA1, MIR1915HG, ARL8B, BMP8B, PTMS, LIFR, UQCC5, PCOLCE, IGF2R, GNA13, C1QL4, PCNA, PARP4, ACAA2, NR2F6, ENO3, SMARCC1, SAPCD2, PLK1, PPIL1, SMIM13, ELOVL4, SLC71A2, FGD1,
ARL6IP1, CRY1, CHUK, RAB8B, SDC2, TMEM223, CAMK1, NXT2, SPIN4, HOXD10, PABPC4L, ELL2, XPR1, SKP2, SUB1, GAGE8, GOT1, BAMBI, DBNL, CHEK1, PTBP2, CLDND1, GNG12, LAMB2, EPDR1,
CRABP2
